RRAGA
Homo sapiens, CM4AI KOLF21J CRISPRi Gene Perturbation Atlas, Harmonizome

Up-regulated genes (254):
DDX39A, PENK, GLI4, NUP43, SCGB3A1, CCDC190, GNPNAT1, C16orf54, RHOBTB1, DNAH9, CHURC1, NOP2, CCDC107, GK3, FCHSD2, THSD1, ZCCHC7, TMPRSS11A, CCL25, VCX3B, SHCBP1L, IFIT1B, CCL17, NECTIN2, SIX2,
PTPN20, ORM2, GNA14, UGP2, HBM, AARD, LAMTOR1, NLRP10, PPM1A, STRIP1, SMIM17, COPS7A, ESYT2, RPS29, ARSH, KAZALD1, OR6J1, SPATA32, KLK5, TRIM6, TCEAL5, NEIL2, GPR62, SRGN, SRSF5,
SLC2A5, MIIP, SPATA31C2, RPL3L, SPMAP2L, C11orf87, SPRR2G, RNF39, CAMK2B, DDX53, PROKR1, C1orf141, KALRN, IL19, CD53, GABRR2, ORAI2, USP50, UBA7, SMN1, TP63, AKAP7, CCDC27, LRRK2, DMAC2,
ZNF556, SKP1, ITGB5, CDH19, TEX19, ADAMTSL2, HBZ, RTN4IP1, SYPL1, PRKN, ZNF354A, DBH, GCOM1, PTCD3, MYOZ2, ANGPTL3, LAMB3, ZRANB1, ALOX15B, CHRNA6, DNAAF8, USH1G, SLITRK3, ASPDH, GPR85,
KLB, RAB36, ZNF135, MAGEA4, ZCCHC12, ABCA1, SLC22A1, IRF5, RIPK4, PLVAP, SYTL5, ANKK1, MYO18B, GLOD4, CCDC87, PXT1, PAX3, MAGI1, HGD, NAV3, LRRC71, KLK6, SPP2, LMLN, GLUL,
CYP2A6, B3GNT6, HES4, DPEP3, NPNT, NPC1L1, POU3F1, KLHL34, PLA2G4E, SLC22A7, SCUBE2, VMAC, DMP1, WAS, ISOC2, MYBPC1, TLDC2, C5orf22, ITGB7, LRG1, ITIH2, MS4A12, NYAP1, NLRP7, SLX4IP,
CSDC2, TSR3, FUT4, C1GALT1, TCERG1L, MZB1, CYP2D6, RRAGB, TPRX1, NUDT12, LAIR1, PRR20G, SDCCAG8, RPL13, LOC122526780, RYK, IZUMO1, LMAN1, SLC22A13, HTR1E, ROPN1, CASQ1, NDUFA2, TSSK4, UTS2R,
RBMS1, KANK4, TPPP2, TMEM238L, TM9SF2, EBI3, RAB7A, ST8SIA5, PCDHGA12, NLRP11, DBX2, CNTF, AZGP1, TRIM31, NHLRC1, CMTM2, L3MBTL2, RNASEH2C, FOXK1, EPB42, PCDHGB4, RFWD3, TMEM176B, A3GALT2, LYST,
SACK1A, CLDN34, RDH8, RBM20, DYNAP, OTOA, GCM1, LY96, NPAP1, FLACC1, CYP2C19, CHCT1, CLRN2, POTEF, FOXR1, PWWP3B, DSCAML1, SP7, C1QTNF2, TRIM39, DNAJC18, MINAR2, LRRC39, RGS21, GRPR,
PON3, DYNC2I1, HOOK2, C3orf80, IL18, CEACAM16, DFFB, PPCS, CIMAP1C, SEPHS2, IL16, CARNS1, KASH5, CD19, FAM228A, HDIP1, COL4A6, KCNA7, CSNK2A3, LOC124900192, CFAP299, MT1A, LY6S, TIAL1, LOC124905976,
ICA1, SP140L, LCN12, SPINK4
